CB-73-ZP43_1uM
Homo sapiens, Harmonizome dataset NIBR DRUG-seq U2OS MoA Box Gene Expression Profiles

Dose=1uM, 5-tert-butyl-N-[(2S)-1-(cyanomethylamino)-3-(1H-indol-3-yl)-1-oxopropan-2-yl]-2-methylpyrazole-3-carboxamide, cathepsin L (CTSL1) inhibitor targeting CTSL (Novartis, 146680892)

Link: https://pubchem.ncbi.nlm.nih.gov/compound/146680892
Set type: drug perturbation
Association: gene-drug perturbation associations by differential expression of gene following drug perturbation
Measurement: gene expression by RNA-seq

Increased expression (33):
LGALS1 RPS13 NDUFB9 NUP93 NDUFA11 FAU RPL35 NDUFB2 PTRHD1 TMEM258 ELOB C19orf33 RPS9 PHPT1 ATP5MC3 MRPS21 ZNRD2 RPS10 NME1 PSMB7 GSTP1 ATP5MF S100A9 UBA52 RPS27
RPL15 RHOG PSMB6 COX6A1 RPL36 RPS15 MYL12B RPL18A

Decreased expression (13):
- FSCN1 (fascin actin-bundling protein 1)
- G3BP2 (G3BP stress granule assembly factor 2)
- PKM (pyruvate kinase M1/2)
- FLNA (filamin A)
- AQR (aquarius intron-binding spliceosomal factor)
- PPP2R1A (protein phosphatase 2 scaffold subunit Aalpha)
- HM13 (histocompatibility minor 13)
- USP19 (ubiquitin specific peptidase 19)
- PSMF1 (proteasome inhibitor subunit 1)
- STIP1 (stress induced phosphoprotein 1)
- PTCH1 (patched 1)
- SCAMP2 (secretory carrier membrane protein 2)
- LANCL2 (LanC like glutathione S-transferase 2)
